Organism: Homo sapiens
Source: Harmonizome dataset LINCS L1000 CMAP Signatures of Differentially Expressed Genes for Small Molecules
Set type: small molecule perturbation
Association: gene-small molecule associations by differential expression of gene following small molecule perturbation
Measurement: gene expression by L1000 assay

Increased expression (120):
1060P11.3, ABHD3, ABHD4, ACSL3, ADM, AKR1C1, AKR1C2, ALDH3A1, ANKRD10, ATF3, ATP2B1, BAG3, CBR3, CDKN1A, CHMP1B, CTSL, CXCL8, DDIT3, DDIT4, DKK1, DNAJB1, DNAJB9, DSP, DUSP1, DUSP5,
EGFR, FOSB, FOSL1, FOSL2, G3BP1, GCLC, GCLM, GPRC5A, HBEGF, HERPUD1, HMOX1, HSPA1A, HSPA5, HSPA6, HSPA8, HSPH1, IER3, IER5, IFI27, IFRD1, IGF1R, JAG1, JMJD6, JUN, JUNB,
KCNK1, KDM3A, KLF4, KLF5, KLF9, KLHL21, KRT13, KRT14, KRT17, KRT6A, KRT6B, LDLR, LGALS8, MAFF, MAP1LC3B, MARCKS, MCL1, ME1, MIR22HG, MTHFD2, NAMPT, NFKBIA, NPC1, NQO1, NR4A1,
NR4A2, NTRK2, PER1, PFKFB3, PHLDA1, PHLDA2, PLAUR, PLIN2, PLPP3, PMAIP1, PPIF, PPP1R15A, PRNP, PTX3, RALA, RELB, RIOK3, RNMT, S100A2, SEL1L3, SFN, SLC2A1, SLC3A2, SLC7A11, SLC7A5,
SMAD3, SMOX, SOX9, SPTLC2, SQSTM1, SS18, STC2, THBD, TMEM176B, TNFAIP3, TNFAIP6, TNFRSF10B, TUFT1, TXNRD1, UAP1, UCP2, UGDH, UPP1, VEGFA, ZFP36

Decreased expression (43):
- NFE2 (nuclear factor, erythroid 2)
- ASS1 (argininosuccinate synthase 1)
- GATA2 (GATA binding protein 2)
- GNAS (GNAS complex locus)
- BCHE (butyrylcholinesterase)
- TRIB2 (tribbles pseudokinase 2)
- NRGN (neurogranin)
- GUCY1B1 (guanylate cyclase 1 soluble subunit beta 1)
- SYNPO (synaptopodin)
- SOX4 (SRY-box transcription factor 4)
- CPA3 (carboxypeptidase A3)
- PDLIM3 (PDZ and LIM domain 3)
- PIK3C2B (phosphatidylinositol-4-phosphate 3-kinase catalytic subunit type 2 beta)
- CITED2 (Cbp/p300 interacting transactivator with ED-rich tail 2)
- GUCY1A1 (guanylate cyclase 1 soluble subunit alpha 1)
- FHL1 (four and a half LIM domains 1)
- ALDH1A1 (aldehyde dehydrogenase 1 family member A1)
- HOPX (HOP homeobox)
- FBLN1 (fibulin 1)
- A2M (alpha-2-macroglobulin)
- CLC (Charcot-Leyden crystal galectin)
- CASP1 (caspase 1)
- SERPINF1 (serpin family F member 1)
- MAOA (monoamine oxidase A)
- ADH1B (alcohol dehydrogenase 1B (class I), beta polypeptide)
- GAL (galanin and GMAP prepropeptide)
- DUSP6 (dual specificity phosphatase 6)
- ST6GAL1 (ST6 beta-galactoside alpha-2,6-sialyltransferase 1)
- PRG2 (proteoglycan 2, pro eosinophil major basic protein)
- TLE1 (TLE family member 1, transcriptional corepressor)
- SALL2 (spalt like transcription factor 2)
- S100A8 (S100 calcium binding protein A8)
- CD200 (CD200 molecule)
- ALB (albumin)
- B3GNT1
- RRS1 (regulator of ribosome synthesis 1)
- RGS2 (regulator of G protein signaling 2)
- MEIS1 (Meis homeobox 1)
- RGS13 (regulator of G protein signaling 13)
- LYZ (lysozyme)
- STK26 (serine/threonine kinase 26)
- COL4A5 (collagen type IV alpha 5 chain)
- CCND2 (cyclin D2)

Gene list: BRD-A37735495_2-[(chloroacetyl)(4-fluorophenyl)amino]-N-cyclohexyl-2-pyridin-3-ylacetamide_HT29_6.0_h_10.0_um
